# CDK2AP1

Organism: Homo sapiens
Source: Harmonizome dataset CM4AI KOLF21J CRISPRi Gene Perturbation Atlas
Set type: gene perturbation
Association: gene-gene perturbation associations by differential expression of gene A following perturbation of gene B
Measurement: gene expression by RNA-seq

cyclin-dependent kinase 2 associated protein 1. The protein encoded by this gene is a cyclin-dependent kinase 2 (CDK2) -associated protein which is thought to negatively regulate CDK2 activity by sequestering monomeric CDK2, and targeting CDK2 for proteolysis. This protein was found to also interact with DNA polymerase alpha/primase and mediate the phosphorylation of the large p180 subunit, which suggests a regulatory role in DNA replication during the S-phase of the cell cycle. This protein also forms a core subunit of the nucleosome remodeling and histone deacetylation (NURD) complex that epigenetically regulates embryonic stem cell differentiation. This gene thus plays a role in both cell-cycle and epigenetic regulation. Alternative splicing results in multiple transcript variants encoding distinct isoforms. [provided by RefSeq, Jul 2012] (NCBI Entrez Gene Database, 8099)

Increased expression (228):
TAS2R5, CASP5, MYBPC3, DUSP11, SKOR1, WT1, PAX3, TAOK3, FETUB, OLIG2, UNC13C, HES3, TM4SF4, FGF21, VTN, OR1I1, XAF1, KNG1, TNFRSF6B, DNASE1L2, PCDHB6, TNNI2, FOLR2, ABCG5, TDRD7,
TREML1, PTGS2, CHRNB3, SPACA3, OIT3, ALDH8A1, PCDHGA12, RHOH, PSD2, MUC22, MUC20, GPR101, C9orf152, G6PD, KCNE1, TCP11, LGI1, LRRIQ4, LONRF3, NPIPA8, MISP, TMEM52B, FPR1, THSD8, GBP3,
UNC93A, AVPR1A, ST6GALNAC1, CAPN9, TRPC7, SPRR2E, PDC, CEACAM6, CES4A, DEFB108B, SELP, C17orf114, SMIM45, H2AC19, STPG3, GARIN4, SOFU1, PLAAT2, CARMIL1, EIF2S3B, SMLR1, ADRB3, BDKRB1, TACSTD2, CXCL11,
MSX1, FCGR2B, CLEC3A, TNFRSF17, MAGEB1, CCDC13, PRB4, OVOL3, MIA, CREB3L3, XKR3, ZNF705D, HTR3B, MS4A5, ZNF683, C9, ATP2B3, CLDN22, RASAL3, GRXCR1, LCT, BPI, C2orf66, RNASE11, MYADML2,
DEFB135, SLC47A2, CYP4F22, TMPPE, OPTC, ADAMDEC1, NOX1, ZNF541, CEBPE, CERKL, ARR3, HHATL, CXCR2, GJB6, KCNA7, CD5L, SLC38A3, TEKT5, VWF, OCM, C8orf89, TTC16, CHRNA1, ITGA11, C8G,
RAD9B, VWA3B, CA5A, TCP11X2, CLEC4D, CBX8, CCDC27, CGB7, DAW1, RSPH10B, FOXE1, ANTXR1, LAMB4, PLA2G1B, SCN3A, LPAR5, C9orf57, SFTA2, NTSR2, ACSM5, PRSS54, IL12A, GALNT15, ZNF831, SLC36A2,
ADRA1B, THEM5, CIB3, OR6B1, FOXP3, SEC14L3, SNTN, ETV3L, RORC, MBOAT4, APOF, GP1BA, CCDC70, ENDOU, LMX1B, KRT15, CNR2, PLA2G4E, SCARB1, POMZP3, SPART, SRD5A3, GPD1L, TMEM45B, ECE2,
LIPT2-AS1, PCDHA11, RNF216, NAA60, RCBTB1, TTR, BTBD16, MEGF10-DT, TESMIN, PDZD2, STX8, IGF1R, SLC25A51, GAK, GNB1, PMF1, EFCAB11, NR2C1, APTX, ZNF568, LIF, DNAJC18, CNOT9, KDM3B, GFOD2,
MAPK13, MTMR6, BMP7, MAFG, PCDHA5, ZNF665, SMAGP, ITFG2, NCOA7, DKKL1, AHR, RNF126, PLA2G6, LTBP1, PTBP3, NLRP2, SLC18B1, GALNT17, ANKZF1, LRAT, DNAJC30, ZRSR2, TMEM276, ZNF24, ZNF808,
JAKMIP2, SYT1, MRS2

Decreased expression (91):
KCNE2, EQTN, UCN, CHRNG, UGT1A8, PKP3, NOD2, MGST3, EXOSC1, NUTM2D, FADS6, ZNF534, DNAJB4, CYP2A13, ZNF184, ASCC2, NPL, INIP, NDRG1, PLCXD3, HMGCS1, CATSPERZ, ENTREP2, ADAP1, CCNI2,
CDK2AP1, PLCD4, TMEM35A, APOBEC3H, GATA5, UBE2QL1, OR2A25, GKAP1, BUB1, GDF6, FBXO48, DYNAP, DRC3, C17orf113, SWI5, KAT7, NDUFB2, TMEM185B, SCO1, PCDH17, GAA, PPP1R3D, C1QL1, ATP5F1C, RPS24,
GPRC5B, C7orf78, SMIM3, SLC26A3, CC2D1A, CRTAP, REXO1, SMIM38, AIMP1, RTN4IP1, FTH1, PTPN4, NOL4, TBL1XR1, CLUL1, POLR3H, ALYREF, TMEM69, FDXACB1, GOLGB1, MYH15, FKBP1A, EIF2AK4, ITFG1, YIF1A,
PLEKHA3, SQLE, ENOX1, AVL9, FXR1, ARHGDIA, HADHB, IBTK, AGAP9, RGS10, ZNF770, NDUFA13, FOXM1, ERICH2, ZMYM2, CTCFL
